Gene list: MGS1142 Murine E9 heart IP3R1 IP3R3 KO v WT GSE28186
Species: Mus musculus
Database: Enrichr library SysMyo Muscle Gene Sets
Study: GSE28186
Set type: genes differentially expressed in disease samples or models against controls
Resource: http://sys-myo.rhcloud.com/

Down-regulated or lower (188):
Rora, Atp7a, Cox4i2, Pik3ip1, Fndc3a, Mpp2, Syce2, Esrp1, Neurl2, Gstm1, Lpar3, Rras, Slc2a4, Pnrc1, Slc7a5, Nynrin, Sdr39u1, Epm2a, Bnip3l, H2bc27, Coxfa4l2, Loxl2, Sesn2, H2-Ab1, Rarres2,
Cldn6, Cox6a2, Ebf4, Eef2, Ankrd37, Susd4, Nampt, Asns, Ero1a, Irs2, Zfp516, H2-K1, Spg21, Rnf208, Rbp1, Smoc2, Krt8, Tet2, Kdm3a, Zswim5, Itpr1, Sema6a, Peg10, Sars1, Pierce2,
Egln1, Frat2, Bhlhe40, Cyp2s1, Gng2, Fgfr2, Nid1, Mdk, Ccng2, Naaladl1, Tia1, Cdkn1b, Mxi1, 2610307P16Rik, Upp1, Stc2, Stc1, Spidr, Apold1, H1f4, Jdp2, Jarid2, Hmox1, Klhl24, Rcn3,
Gas1, Krt19, Hexb, Calcoco1, Soat1, Ddit4, Ark2c, Zfp608, Shisa3, P4ha1, Crebrf, Sema4g, Hexa, Vldlr, Bin1, Notch3, Kbtbd11, Ptx3, Adm, Bsg, Fn3k, Vegfa, Igfbp3, Aldh1l2, Ogt,
Usp11, Pdcd4, Tafa5, Nrn1, Espn, Slc1a4, Bicc1, Zfp395, Bmf, Tmem74b, Gpc6, Pfkfb3, Cyp4f13, Spint2, Aldoc, Pck2, Klf6, Gipr, Cldn7, AI506816, Hilpda, Arrdc3, Rnf19a, St3gal1, Foxo3,
KANTR_IDENTICAL, Aplp1, Myc, Sfmbt2, Kctd16, Nfatc4, Mt1, Dpp6, Kcne3, Kdm7a, Stmn4, Stag3, Slc2a3, Sdc4, Mgarp, Ctsa, 1700023H06Rik, Igfbp2, Egln3, Zfp292, Plod2, Wipi1, Fgf18, Rsph9, Eno2,
Anxa2, Chac1, Abcc1, Flnb, Tcf21, Alx1, Eif4b, Krt18, Pfkl, Lmo4, Gjb5, Gpt2, Fzd1, Ctsf, Ier3, Ca9, Kdm5b, Gys1, 8430419K02Rik, Edn1, Pde4b, Ndrg1, Fbxl20, Gm5617, Grb7,
Slc7a3, Neat1, Ppme1, Shmt2, P4ha2, Khnyn, Nos1ap, Ppp1r3c, 2410006H16Rik, Galk1, Cercam, Epcam, Apln
